Gene set: CPC018 A375 6H-BRD-A40431293-10.0
Species: Homo sapiens
Database: Enrichr library LINCS L1000 Chem Pert
Set type: genes differentially expressed after treatment with a drug or compound
Resource: https://clue.io/

Up-regulated or higher (131):
RFC2 CA12 NREP PPFIBP1 ADCYAP1 DAP CNOT8 COPZ2 RHOV FNBP1 LAP3 UBQLN2 APOO PHGDH HOMER2 AP2S1 ANP32A IFNA2 AQP1 HAUS5 OR10H2 ADRA2C DGCR11 FERRY3 SNCA
ITGA2B SMC1A CAMKMT NPTX1 IGHM CTBP1 DCUN1D4 IRS4 PPP1R14B UBE2C CYP2W1 ALDH1A3 C5 ANKRD10 FN1 PRY STXBP1 MPIG6B CAPN10 UBE3B BTBD7 INF2 CBLL1 ELAVL1 RITA1
ALMS1 CACNA1D HSP90B1 AK2 CCND1 SYNGR3 AKAP9 BSPRY CNOT3 BBX EZH2 ACTG1 C3 PLSCR2 HSPH1 REG1CP NR0B1 XK DSG2 VWA7 GK2 RRAGA GYS1 FOXRED2 AURKA
CCDC25 CNGB3 ANAPC13 TCERG1 ERLIN1 ZNF586 APOE HSD17B11 MNAT1 COLQ MPC2 ALG8 CNMD LCN2 SLC27A3 KXD1 ASCC1 PODXL HNF4G ERG ITGB4 ANXA4 UTP14A PTK2B POLG2
DICER1 SIRT3 PPCDC WASHC3 ARL4A CFH DVL1 RGS9 C6orf62 SMNDC1 AKAP8L FOXC2 IFI44L CDH3 ZC3H7B P4HA2 EPOR NR0B2 CDHR1 CALM3 NUSAP1 IGLV6-57 ASRGL1 KIF5C CCL25
H3C11 STXBP2 ESR1 ACO2 ALDH3A2 FBXL12

Down-regulated or lower (86):
DYRK1A, CTSE, FDFT1, PSMB10, HROB, CASP10, EHMT1, DNAH3, BHLHE40, ANAPC5, EGFR, RUVBL1, DUSP3, POP4, NRXN2, ADAM17, USP6NL, CMA1, DRD2, CCL5, LPGAT1, CCR1, CHN2, CEP164, PIK3R4,
APPBP2, TIMM17B, HESX1, COPZ1, HLA-DMA, ECEL1, LINC01565, STAT3, GAB2, ARTN, CBLB, AKT1, TNFRSF4, CTNNAL1, EBLN2, RAC2, ANK2, PIK3R3, CDKN2D, CLCA2, PTK2, CARMIL1, CALM1, OXCT1, DAXX,
MYL9, ACAA1, ACAA2, ATP9A, CDK10, ALDH7A1, PSME2, GCAT, ATP2B1, GRIK3, CACNA1I, FERMT2, CD33, ASB1, PTPN21, RAB3GAP2, APAF1, MBTPS1, IPO13, CTAG2, CSTF1, SCAND1, CNTNAP1, CASP3, RPS16,
PSMD2, CHIC2, ATP6V0A2, COPE, STAT5B, JMJD6, LSR, LINC00588, DYRK1B, ASAP3, NPRL2
